Organism: Homo sapiens
Source: CM4AI KOLF21J CRISPRi Gene Perturbation Atlas, Harmonizome

Up-regulated genes (250):
AANAT, ABCA10, ACAP2, ACOT12, ACTA1, ACVR2B, ADAM20, ADCY4, ADH1A, AK7, AKR1B15, AMER3, ANGEL1, ANK2, ANKRD2, ANKRD30B, APOH, ARRDC5, ATP5MGL, B3GNT6, B3GNT8, BEND3, BMP8B, BSND, C10orf143,
C11orf42, C13orf46, C15orf61, C9orf50, CAGE1, CALHM2, CALHM5, CARHSP1, CCR9, CCT5, CDK15, CEND1, CERS3, CFAP20DC, CFAP99, CHD9NB, CHRFAM7A, CHRM4, CHST13, CIMIP2A, CLEC14A, CLEC5A, CLPS, CNTNAP4, COL17A1,
COL6A3, CORO1A, COX6A2, CPSF4L, CRTC2, CRYGA, CSAG1, CTNNA3, CYP11B1, CYP2A6, CYP2U1, DCTN1, DDX4, DEFB108B, DEFB134, DHDH, DMBX1, DNAJC1, DOCK8, DOK7, DPY19L3, EPHB3, ERMN, ESYT2, ETV2,
EZHIP, F7, FABP12, FAM43B, FMO2, FOXC2, FOXS1, GASK1B, GDF11, GHITM, GJD4, GMNC, GNLY, GNPTAB, GOLGA8Q, GPD1, H1-10, H2BC1, H2BC26, H3C14, H4C14, HAL, HAPLN2, HMGCS2, HSPA1L,
IGFBP7, IGFL3, IL19, IL22RA1, IL23R, ILF3, IRX1, ISL1, ITGB7, ITK, IVNS1ABP, KAZALD1, KCNJ1, KCNJ11, KCNJ2, KCNN4, KCNU1, KIFBP, KLHL10, KRT18, LAMB3, LBP, LDB1, LDB3, LDHD,
LEMD3, LIPK, LLPH, LOC124900192, LOC124906010, LRG1, LYVE1, MAB21L1, MAGEB4, MAP3K5, MC4R, MEIS2, MGAT5B, MMP20, MORN4, MS4A6E, MTG1, MYL11, MYLIP, NALF2, NDUFB10, NEUROD1, NFE2, NIM1K, NMUR2,
NOD2, NPFFR1, NR1I3, NSUN5, NUTM2A, OIT3, OLIG2, OR10G3, OR2AG2, OR2I1, OR51L1, OR52A1, OSTN, OTOF, P2RX6, PABPN1L, PADI6, PAPPA2, PCDHGA11, PENK, PGAM4, PHF21B, PHOX2A, PIGZ, PITPNM3,
PITX1, PKDREJ, PMP2, POTEI, PRDX3, PRR35, PSCA, PSORS1C1, PTGER4, PTPN7, PXT1, RARS1, RBM12B, RELN, RFX6, RGS9BP, RHOXF2, RIMBP2, RNF17, RUNX1, SAMD15, SAMD5, SAP30, SCN10A, SERPINB2,
SERPINE3, SFT2D3, SHISA8, SIGLEC15, SLC17A6, SLC22A16, SLC25A14, SLC2A5, SLC38A12, SOX12, SPACA7, SPATA31G1, SPEGNB, SPINK14, SPMIP10, SPP2, SPTSSB, SSTR1, STARD6, STRC, SYNGR4, SYTL4, TAFA3, TAS2R3, TBC1D28,
TBX22, TINF2, TLR9, TMEM139, TMEM243, TMEM45B, TMEM59, TMPRSS6, TRAPPC13, TTLL2, TWIST1, TYR, USP26, VWA7, WBP1, WDR87, WNT7B, WSCD1, XPNPEP2, YY2, ZACN, ZFP36L1, ZNF436, ZNF467, ZNF99

Silenced gene: BPNT2
